# Isocorydine_SNU-423

Organism: Homo sapiens
Source: Harmonizome dataset Tahoe Therapeutics Tahoe 100M Perturbation Atlas
Set type: drug perturbation
Association: gene-drug perturbation associations by differential expression of gene following drug perturbation
Measurement: gene expression by RNA-seq

Isocorydine perturbation in SNU-423 cell line (Tahoe Therapeutics)

Increased expression (100):
- MYH9 (myosin heavy chain 9)
- GAPDH (glyceraldehyde-3-phosphate dehydrogenase)
- IGFN1 (immunoglobulin like and fibronectin type III domain containing 1)
- PABPC1 (poly(A) binding protein cytoplasmic 1)
- COL6A3 (collagen type VI alpha 3 chain)
- HSP90AB1 (heat shock protein 90 alpha family class B member 1)
- SPTBN1 (spectrin beta, non-erythrocytic 1)
- DCBLD2 (discoidin, CUB and LCCL domain containing 2)
- VEGFA (vascular endothelial growth factor A)
- ARRDC3 (arrestin domain containing 3)
- SERPINE1 (serpin family E member 1)
- VMP1 (vacuole membrane protein 1)
- LDHA (lactate dehydrogenase A)
- HLA-B (major histocompatibility complex, class I, B)
- EEF1G (eukaryotic translation elongation factor 1 gamma)
- EEF2 (eukaryotic translation elongation factor 2)
- FTH1 (ferritin heavy chain 1)
- KLF6 (KLF transcription factor 6)
- PPP1R15A (protein phosphatase 1 regulatory subunit 15A)
- PPARD (peroxisome proliferator activated receptor delta)
- TENT5A (terminal nucleotidyltransferase 5A)
- HNRNPA1 (heterogeneous nuclear ribonucleoprotein A1)
- FLNA (filamin A)
- HIF1A (hypoxia inducible factor 1 subunit alpha)
- MT2A (metallothionein 2A)
- EGR1 (early growth response 1)
- GANAB (glucosidase II alpha subunit)
- MSN (moesin)
- ICAM1 (intercellular adhesion molecule 1)
- TPM3 (tropomyosin 3)
- PCBP2 (poly(rC) binding protein 2)
- SMAD3 (SMAD family member 3)
- RPS12 (ribosomal protein S12)
- GPC6 (glypican 6)
- RTN4 (reticulon 4)
- HSPA8 (heat shock protein family A (Hsp70) member 8)
- FN1 (fibronectin 1)
- RPL13A (ribosomal protein L13a)
- RPL6 (ribosomal protein L6)
- CALR (calreticulin)
- DDIT4 (DNA damage inducible transcript 4)
- P4HB (prolyl 4-hydroxylase subunit beta)
- ITGA3 (integrin subunit alpha 3)
- MKI67 (marker of proliferation Ki-67)
- RPS2 (ribosomal protein S2)
- ENO1 (enolase 1)
- RND3 (Rho family GTPase 3)
- ANKRD1 (ankyrin repeat domain 1)
- RPL26 (ribosomal protein L26)
- NDRG1 (N-myc downstream regulated 1)
- LAMC1 (laminin subunit gamma 1)
- EEF1A1 (eukaryotic translation elongation factor 1 alpha 1)
- HMGA1 (high mobility group AT-hook 1)
- DNAJC5 (DnaJ heat shock protein family (Hsp40) member C5)
- PFKFB3 (6-phosphofructo-2-kinase/fructose-2,6-biphosphatase 3)
- RPL5 (ribosomal protein L5)
- SFPQ (splicing factor proline and glutamine rich)
- HIVEP2 (HIVEP zinc finger 2)
- IGF2 (insulin like growth factor 2)
- YBX1 (Y-box binding protein 1)
- RPS3 (ribosomal protein S3)
- GALNT2 (polypeptide N-acetylgalactosaminyltransferase 2)
- CD59 (CD59 molecule (CD59 blood group))
- NCKAP1 (NCK associated protein 1)
- ERO1A (endoplasmic reticulum oxidoreductase 1 alpha)
- RPL23 (ribosomal protein L23)
- CCNL1 (cyclin L1)
- MYL6 (myosin light chain 6)
- SEPTIN9 (septin 9)
- CALU (calumenin)
- PHLDA1 (pleckstrin homology like domain family A member 1)
- ABL2 (ABL proto-oncogene 2, non-receptor tyrosine kinase)
- ATXN1 (ataxin 1)
- SQSTM1 (sequestosome 1)
- APLP2 (amyloid beta precursor like protein 2)
- CD68 (CD68 molecule)
- ZNF84 (zinc finger protein 84)
- STC2 (stanniocalcin 2)
- TNIP1 (TNFAIP3 interacting protein 1)
- SPOCK1 (SPARC (osteonectin), cwcv and kazal like domains proteoglycan 1)
- FLNB (filamin B)
- DUSP5 (dual specificity phosphatase 5)
- CTSB (cathepsin B)
- RAD23B (RAD23 nucleotide excision repair protein B)
- OPTN (optineurin)
- CEP250 (centrosomal protein 250)
- ACTN4 (actinin alpha 4)
- HLA-C (major histocompatibility complex, class I, C)
- SDC4 (syndecan 4)
- TXNIP (thioredoxin interacting protein)
- POTEF (POTE ankyrin domain family member F)
- ANLN (anillin, actin binding protein)
- SLC2A3 (solute carrier family 2 member 3)
- KLF10 (KLF transcription factor 10)
- MLPH (melanophilin)
- TNFAIP3 (TNF alpha induced protein 3)
- WWTR1 (WW domain containing transcription regulator 1)
- GADD45B (growth arrest and DNA damage inducible beta)
- FHIP1A (FHF complex subunit HOOK interacting protein 1A)
- ARHGEF12 (Rho guanine nucleotide exchange factor 12)

Decreased expression (100):
- VIM (vimentin)
- FRMD4A (FERM domain containing 4A)
- AKAP12 (A-kinase anchoring protein 12)
- IER3 (immediate early response 3)
- KCNMA1 (potassium calcium-activated channel subfamily M alpha 1)
- BTG1 (BTG anti-proliferation factor 1)
- CADM1 (cell adhesion molecule 1)
- PAPPA (pappalysin 1)
- PLIN2 (perilipin 2)
- PNRC1 (proline rich nuclear receptor coactivator 1)
- HSPA5 (heat shock protein family A (Hsp70) member 5)
- IQCJ-SCHIP1 (IQCJ-SCHIP1 readthrough)
- CDH13 (cadherin 13)
- HMGA2 (high mobility group AT-hook 2)
- TMSB10 (thymosin beta 10)
- DIAPH2 (diaphanous related formin 2)
- FTL (ferritin light chain)
- TMSB4X (thymosin beta 4 X-linked)
- PDE10A (phosphodiesterase 10A)
- GNAS (GNAS complex locus)
- P4HA2 (prolyl 4-hydroxylase subunit alpha 2)
- TRIO (trio Rho guanine nucleotide exchange factor)
- TANC2 (tetratricopeptide repeat, ankyrin repeat and coiled-coil containing 2)
- ZMYND8 (zinc finger MYND-type containing 8)
- HSP90B1 (heat shock protein 90 beta family member 1)
- RPS24 (ribosomal protein S24)
- GLIS3 (GLIS family zinc finger 3)
- UBE2E2 (ubiquitin conjugating enzyme E2 E2)
- AGAP1 (ArfGAP with GTPase domain, ankyrin repeat and PH domain 1)
- SCD (stearoyl-CoA desaturase)
- KYNU (kynureninase)
- DLG1 (discs large MAGUK scaffold protein 1)
- FRMPD4 (FERM and PDZ domain containing 4)
- RAI14 (retinoic acid induced 14)
- AKT3 (AKT serine/threonine kinase 3)
- MMP12 (matrix metallopeptidase 12)
- ABCA1 (ATP binding cassette subfamily A member 1)
- AFF3 (ALF transcription elongation factor 3)
- INTS6 (integrator complex subunit 6)
- ZBTB20 (zinc finger and BTB domain containing 20)
- ARFGAP3 (ARF GTPase activating protein 3)
- EGFR (epidermal growth factor receptor)
- GRIN2A (glutamate ionotropic receptor NMDA type subunit 2A)
- SUPT3H (SPT3 homolog, SAGA and STAGA complex component)
- MARCKS (myristoylated alanine rich protein kinase C substrate)
- SLC38A1 (solute carrier family 38 member 1)
- PTPRK (protein tyrosine phosphatase receptor type K)
- PARP14 (poly(ADP-ribose) polymerase family member 14)
- ATRX (ATRX chromatin remodeler)
- GBE1 (1,4-alpha-glucan branching enzyme 1)
- VCAN (versican)
- PTMA (prothymosin alpha)
- MAGI2 (membrane associated guanylate kinase, WW and PDZ domain containing 2)
- ZCCHC7 (zinc finger CCHC-type containing 7)
- CLIC4 (CLIC family member 4)
- ZFAND3 (zinc finger AN1-type containing 3)
- YWHAZ (tyrosine 3-monooxygenase/tryptophan 5-monooxygenase activation protein zeta)
- CLMP (CXADR like cell adhesion molecule)
- RPLP1 (ribosomal protein lateral stalk subunit P1)
- CASK (calcium/calmodulin dependent serine protein kinase)
- IL1RAPL1 (interleukin 1 receptor accessory protein like 1)
- PGK1 (phosphoglycerate kinase 1)
- NRN1 (neuritin 1)
- PHF3 (PHD finger protein 3)
- ZSWIM6 (zinc finger SWIM-type containing 6)
- SAMD3 (sterile alpha motif domain containing 3)
- IFI16 (interferon gamma inducible protein 16)
- FUT8 (fucosyltransferase 8)
- SLC25A36 (solute carrier family 25 member 36)
- RBMS3 (RNA binding motif single stranded interacting protein 3)
- SOD2 (superoxide dismutase 2)
- TUBB (tubulin beta class I)
- ZBTB38 (zinc finger and BTB domain containing 38)
- DDX17 (DEAD-box helicase 17)
- SP100 (SP100 nuclear body protein)
- TKT (transketolase)
- AFF4 (ALF transcription elongation factor 4)
- TMEM132D (transmembrane protein 132D)
- FNIP1 (folliculin interacting protein 1)
- FBXO32 (F-box protein 32)
- HERC4 (HECT and RLD domain containing E3 ubiquitin protein ligase 4)
- NAV1 (neuron navigator 1)
- SLC41A2 (solute carrier family 41 member 2)
- RPS4X (ribosomal protein S4 X-linked)
- FBXO11 (F-box protein 11)
- COL1A1 (collagen type I alpha 1 chain)
- INHBA (inhibin subunit beta A)
- BNC2 (basonuclin zinc finger protein 2)
- SIPA1L1 (signal induced proliferation associated 1 like 1)
- QKI (QKI, KH domain containing RNA binding)
- SPARC (secreted protein acidic and cysteine rich)
- PKM (pyruvate kinase M1/2)
- SLC35F3 (solute carrier family 35 member F3)
- RRBP1 (ribosome binding protein 1)
- NUFIP2 (nuclear FMR1 interacting protein 2)
- PSD3 (pleckstrin and Sec7 domain containing 3)
- CAVIN1 (caveolae associated protein 1)
- TMEM263 (transmembrane protein 263)
- SPDYA (speedy/RINGO cell cycle regulator family member A)
- ENO2 (enolase 2)
